Organism: Homo sapiens
Source: Enrichr library LINCS L1000 Chem Pert
Set type: genes differentially expressed after treatment with a drug or compound
Resource: https://clue.io/

Up-regulated or higher (22):
- ALDH6A1 (aldehyde dehydrogenase 6 family member A1)
- CGREF1 (cell growth regulator with EF-hand domain 1)
- XPO7 (exportin 7)
- CACNB2 (calcium voltage-gated channel auxiliary subunit beta 2)
- GINS3 (GINS complex subunit 3)
- DPM2 (dolichyl-phosphate mannosyltransferase subunit 2, regulatory)
- C6orf62 (chromosome 6 open reading frame 62)
- ADCY2 (adenylate cyclase 2)
- ATP2A3 (ATPase sarcoplasmic/endoplasmic reticulum Ca2+ transporting 3)
- BAHD1 (bromo adjacent homology domain containing 1)
- ATXN10 (ataxin 10)
- FOXO3 (forkhead box O3)
- EPB41L1 (erythrocyte membrane protein band 4.1 like 1)
- ARID1A (AT-rich interaction domain 1A)
- ADGRB1 (adhesion G protein-coupled receptor B1)
- BCR (BCR activator of RhoGEF and GTPase)
- ABHD5 (abhydrolase domain containing 5, lysophosphatidic acid acyltransferase)
- DENR (density regulated re-initiation and release factor)
- NTRK2 (neurotrophic receptor tyrosine kinase 2)
- DPT (dermatopontin)
- FAM149B1 (family with sequence similarity 149 member B1)
- DNAJB5 (DnaJ heat shock protein family (Hsp40) member B5)

Down-regulated or lower (45):
JMJD7 HNRNPF RAP2A NOX4 IQCH ARHGDIA CYP2E1 CES2 TXNRD1 TMEM106C CHM IARS2 CYBB TLR5 RAB5A LINC00115 HUS1 NUDT7 ATP2B2 HMOX1 DKFZP434A062 OSBPL7 G6PC2 LIMK2 IKBKB
OR10J1 HNF4A INO80B NRF1 ID4 ASB4 DDX31 HYAL4 TFAP2A TEAD3 SLC25A13 GMFB ALOX5AP COPZ1 TNFAIP8 CYP1A2 LIMCH1 PMVK ACAA2 LARP1

Set: CPD001 MCF7 6H-morantel tartrate-10.0
